PDLIM1
Homo sapiens, Harmonizome dataset CM4AI KOLF21J CRISPRi Gene Perturbation Atlas

PDZ and LIM domain 1. This gene encodes a member of the enigma protein family. The protein contains two protein interacting domains, a PDZ domain at the amino terminal end and one to three LIM domains at the carboxyl terminal. It is a cytoplasmic protein associated with the cytoskeleton. The protein may function as an adapter to bring other LIM-interacting proteins to the cytoskeleton. Pseudogenes associated with this gene are located on chromosomes 3, 14 and 17. [provided by RefSeq, Oct 2012] (NCBI Entrez Gene Database, 9124)

Set type: gene perturbation
Association: gene-gene perturbation associations by differential expression of gene A following perturbation of gene B
Measurement: gene expression by RNA-seq

Increased expression (218):
FAM86B2, INCA1, RAET1E, FAM3A, HORMAD1, LOC124900192, CDHR5, FAM81B, PITX2, KCNC2, ACTL10, KIF12, ACTA1, TMPRSS11F, POLR2J2, MIS12, XPNPEP2, ALOXE3, GUCY1A1, TEKTL1, SMIM31, INHBB, FOLR1, HCRTR2, TNFRSF13B,
FLII, KCNMB3, SLC6A4, RNF13, HRH1, FHL5, TRAT1, CD163, BIRC6, UBE2U, SLC22A10, SSC4D, CARD16, FAM167A, TREM2, PCDHGB3, RASSF10, SKOR1, GJB5, GDNF, OLIG3, KCNJ1, PDE7B, DENND5B, PDYN,
FAM180A, TAS2R1, MS4A4E, GPR52, SERPINA11, ADK, GRIA2, SCNN1G, PAX7, PNMA6F, CAVIN2, PHF24, SULT1B1, GIPC3, GBP6, AVPR1A, SPI1, ELOVL3, STMN4, TMIGD1, TLE7, COP1, FAM240A, ANKRD42-DT, OOSP4A,
SRARP, ARMH2, CCDC197, DUSP29, SPATA46, TBXT, DAO, OTOR, MLN, SPDYC, MIA, OR11A1, TMEM18, GOLGA6L4, ERI3, TUBA3E, MBD1, TLE6, ARL5C, LENG8, FOXI2, RLIM, GTF2IRD1, SLC2A5, ADRB1,
OR1C1, GRAP, SDR16C5, LRRC3C, CLDN24, CDKN2A, CDX1, TEX36, FBXO39, REC8, A3GALT2, ABCG8, BRDT, ODF2L, MPV17L, GLOD5, TIGD6, APBA3, NGB, PORCN, TRPM8, RERGL, NOP58, FUT6, KAZN,
PRRX1, PRR15L, CMTM5, RNASE10, KAZALD1, NCOA1, RGS8, CLEC1A, ALDH3A1, EFCC1, TYR, ERVV-1, KCNA1, C1orf185, NOBOX, DAW1, WFDC8, ZNF534, SPINK9, AHCTF1, FAM209A, FAM135B, SAMD7, PTPN20, GPR68,
SLC17A5, M6PR, TAS2R10, AMIGO3, RBP2, NRSN1, COPZ2, KIAA1755, CDK14, SLC22A9, TMEM89, S100A5, LDHC, RFX6, IKZF3, MUC20, LGALS2, B3GNT8, ACOT12, SPDYE11, TMEM72, IL37, OR2AJ1, POPDC2, OR13C4,
HMX3, GPHB5, NLRP4, DBH, PITX1, ZC2HC1B, UMODL1, MMP13, SOWAHB, DCC, INKA2, ACTR1B, SBF2, PM20D1, SND1, MCC, GOLGB1, PIK3R4, GHDC, COL15A1, DNAJC3, CSPG4, UVRAG, PIP4K2C, LONP1,
ELF1, VPS72, DIPK1A, ZNF266, TTC8, PPARD, VAT1L, PHACTR2, DLGAP1, KCNJ6, GABRA3, COL6A6, PPP4R4, UGT8, CAMK2N1, ROR1, ACVR2A, TMLHE

Decreased expression (134):
- PDLIM1 (PDZ and LIM domain 1)
- RPLP0 (ribosomal protein lateral stalk subunit P0)
- CGREF1 (cell growth regulator with EF-hand domain 1)
- CCDC181 (coiled-coil domain containing 181)
- TP73 (tumor protein p73)
- ENY2 (ENY2 transcription and export complex 2 subunit)
- LYG2 (lysozyme g2)
- YTHDF3 (YTH N6-methyladenosine RNA binding protein F3)
- MXRA8 (matrix remodeling associated 8)
- TRAPPC3 (trafficking protein particle complex subunit 3)
- PHB1 (prohibitin 1)
- FMO3 (flavin containing dimethylaniline monoxygenase 3)
- DNAJB9 (DnaJ heat shock protein family (Hsp40) member B9)
- PRX (periaxin)
- HSD17B1 (hydroxysteroid 17-beta dehydrogenase 1)
- RLN1 (relaxin 1)
- PIGO (phosphatidylinositol glycan anchor biosynthesis class O)
- PEAK3 (PEAK family member 3)
- NDUFA8 (NADH:ubiquinone oxidoreductase subunit A8)
- ATP1B2 (ATPase Na+/K+ transporting subunit beta 2)
- CWC22 (CWC22 spliceosome associated protein)
- PBDC1 (polysaccharide biosynthesis domain containing 1)
- MMP3 (matrix metallopeptidase 3)
- TICAM2 (TIR domain containing adaptor molecule 2)
- PPP1R3E (protein phosphatase 1 regulatory subunit 3E)
- SCN8A (sodium voltage-gated channel alpha subunit 8)
- KIF1B (kinesin family member 1B)
- ANKRD46 (ankyrin repeat domain 46)
- ATAD3A (ATPase family AAA domain containing 3A)
- MAP4K5 (mitogen-activated protein kinase kinase kinase kinase 5)
- NME2 (NME/NM23 nucleoside diphosphate kinase 2)
- MCRIP1 (MAPK regulated corepressor interacting protein 1)
- RPL10A (ribosomal protein L10a)
- FKBP4 (FKBP prolyl isomerase 4)
- BCAM (basal cell adhesion molecule (Lutheran blood group))
- KCND1 (potassium voltage-gated channel subfamily D member 1)
- SPATC1 (spermatogenesis and centriole associated 1)
- RPS27A (ribosomal protein S27a)
- IDS (iduronate 2-sulfatase)
- MIF (macrophage migration inhibitory factor)
- SLC25A11 (solute carrier family 25 member 11)
- PTPRT (protein tyrosine phosphatase receptor type T)
- UNG (uracil DNA glycosylase)
- TOR4A (torsin family 4 member A)
- HGS (hepatocyte growth factor-regulated tyrosine kinase substrate)
- BORCS8 (BLOC-1 related complex subunit 8)
- CTCFL (CCCTC-binding factor like)
- C1QBP (complement C1q binding protein)
- VMP1 (vacuole membrane protein 1)
- MAD2L2 (mitotic arrest deficient 2 like 2)
- LIN7C (lin-7 cell polarity scaffold C)
- SLC52A2 (solute carrier family 52 member 2)
- HMCES (5-hydroxymethylcytosine binding, ES cell specific)
- TSEN54 (tRNA splicing endonuclease subunit 54)
- GTF3C6 (general transcription factor IIIC subunit 6)
- CASP8AP2 (caspase 8 associated protein 2)
- ZNF3 (zinc finger protein 3)
- RPS23 (ribosomal protein S23)
- RAB27A (RAB27A, member RAS oncogene family)
- SLC25A36 (solute carrier family 25 member 36)
- FKBP10 (FKBP prolyl isomerase 10)
- BCLAF1 (BCL2 associated transcription factor 1)
- ATP5MC3 (ATP synthase membrane subunit c locus 3)
- NPFFR2 (neuropeptide FF receptor 2)
- EBLN2 (endogenous Bornavirus like nucleoprotein 2)
- HDAC6 (histone deacetylase 6)
- P2RY8 (P2Y receptor family member 8)
- SYT15B (synaptotagmin 15B)
- MYOCOS (myocilin opposite strand)
- IMPG2 (interphotoreceptor matrix proteoglycan 2)
- TMPRSS11E (transmembrane serine protease 11E)
- LRSAM1 (leucine rich repeat and sterile alpha motif containing 1)
- PRPF31 (pre-mRNA processing factor 31)
- SYCP1 (synaptonemal complex protein 1)
- PNLIPRP1 (pancreatic lipase related protein 1)
- UBXN10 (UBX domain protein 10)
- TRABD (TraB domain containing)
- MORN5 (MORN repeat containing 5)
- PRDM7 (PR/SET domain 7)
- PABPC1L2B (poly(A) binding protein cytoplasmic 1 like 2B)
- TACR2 (tachykinin receptor 2)
- ID4 (inhibitor of DNA binding 4)
- OLAH (oleoyl-ACP hydrolase)
- MGAM (maltase-glucoamylase)
- VIT (vitrin)
- CELF6 (CUGBP Elav-like family member 6)
- RSPH6A (radial spoke head 6 homolog A)
- GABRR2 (gamma-aminobutyric acid type A receptor subunit rho2)
- FRMPD1 (FERM and PDZ domain containing 1)
- TRPV5 (transient receptor potential cation channel subfamily V member 5)
- PCDHGB4 (protocadherin gamma subfamily B, 4)
- IL17REL (interleukin 17 receptor E like)
- SLA2 (Src like adaptor 2)
- CD38 (CD38 molecule)
- CNDP1 (carnosine dipeptidase 1)
- EPHB3 (EPH receptor B3)
- OR2B6 (olfactory receptor family 2 subfamily B member 6)
- SPHK1 (sphingosine kinase 1)
- FCRL5 (Fc receptor like 5)
- RORC (RAR related orphan receptor C)
- CXCR4 (C-X-C motif chemokine receptor 4)
- PRKRA (protein activator of interferon induced protein kinase EIF2AK2)
- SH2D7 (SH2 domain containing 7)
- ACVR1 (activin A receptor type 1)
- WDR18 (WD repeat domain 18)
- BTG2 (BTG anti-proliferation factor 2)
- CCNI (cyclin I)
- PCSK9 (proprotein convertase subtilisin/kexin type 9)
- SPEF2 (sperm flagellar and cilia associated 2)
- GLIPR1 (GLI pathogenesis related 1)
- SRSF9 (serine and arginine rich splicing factor 9)
- PAIP2B (poly(A) binding protein interacting protein 2B)
- CFAP90 (cilia and flagella associated protein 90)
- DUSP15 (dual specificity phosphatase 15)
- DROSHA (drosha ribonuclease III)
- BTBD2 (BTB domain containing 2)
- LMCD1 (LIM and cysteine rich domains 1)
- KCNE5 (potassium voltage-gated channel subfamily E regulatory subunit 5)
- ATAD5 (ATPase family AAA domain containing 5)
- BRWD1 (bromodomain and WD repeat domain containing 1)
- TMEM185A (transmembrane protein 185A)
- DENND1B (DENN domain containing 1B)
- AK2 (adenylate kinase 2)
- EDEM1 (ER degradation enhancing alpha-mannosidase like protein 1)
- RPL3 (ribosomal protein L3)
- ACTB (actin beta)
- INAFM2 (InaF motif containing 2)
- JPH2 (junctophilin 2)
- NIBAN3 (niban apoptosis regulator 3)
- GID8 (GID complex subunit 8 homolog)
- KIF3A (kinesin family member 3A)
- TAF13 (TATA-box binding protein associated factor 13)
- TMC8 (transmembrane channel like 8)
- ZNF41 (zinc finger protein 41)
